Organism: Homo sapiens
Source: Enrichr library LINCS L1000 Chem Pert
Set type: genes differentially expressed after treatment with a drug or compound
Resource: https://clue.io/

Up-regulated or higher (72):
- SPINK2 (serine peptidase inhibitor Kazal type 2)
- CASKIN2 (CASK interacting protein 2)
- ADSL (adenylosuccinate lyase)
- CARD8 (caspase recruitment domain family member 8)
- RABEPK (Rab9 effector protein with kelch motifs)
- COCH (cochlin)
- ASMT (acetylserotonin O-methyltransferase)
- ATP2B4 (ATPase plasma membrane Ca2+ transporting 4)
- CRHR2 (corticotropin releasing hormone receptor 2)
- CNPPD1 (cyclin Pas1/PHO80 domain containing 1)
- S100A13 (S100 calcium binding protein A13)
- CHML (CHM like Rab escort protein)
- RNPS1 (RNA binding protein with serine rich domain 1)
- IGFBP2 (insulin like growth factor binding protein 2)
- POU3F2 (POU class 3 homeobox 2)
- ADAMTS8 (ADAM metallopeptidase with thrombospondin type 1 motif 8)
- CLCNKB (chloride voltage-gated channel Kb)
- KCNF1 (potassium voltage-gated channel modifier subfamily F member 1)
- UBR7 (ubiquitin protein ligase E3 component n-recognin 7)
- INHBE (inhibin subunit beta E)
- NRIP2 (nuclear receptor interacting protein 2)
- CCNF (cyclin F)
- ASMTL (acetylserotonin O-methyltransferase like)
- BHMT (betaine--homocysteine S-methyltransferase)
- CCDC92 (coiled-coil domain containing 92)
- WFDC8 (WAP four-disulfide core domain 8)
- ENTPD4 (ectonucleoside triphosphate diphosphohydrolase 4)
- EIF4E (eukaryotic translation initiation factor 4E)
- SPICE1 (spindle and centriole associated protein 1)
- ALDH1A3 (aldehyde dehydrogenase 1 family member A3)
- NOP14-AS1 (NOP14 antisense RNA 1)
- KIF17 (kinesin family member 17)
- SHTN1 (shootin 1)
- ULK2 (unc-51 like autophagy activating kinase 2)
- COIL (coilin)
- BNC2 (basonuclin zinc finger protein 2)
- ARHGEF10 (Rho guanine nucleotide exchange factor 10)
- COL10A1 (collagen type X alpha 1 chain)
- CLN3 (CLN3 lysosomal/endosomal transmembrane protein, battenin)
- DPYSL4 (dihydropyrimidinase like 4)
- NPRL3 (NPR3 like, GATOR1 complex subunit)
- CD81 (CD81 molecule)
- CFLAR (CASP8 and FADD like apoptosis regulator)
- NPM1 (nucleophosmin 1)
- NRIP3 (nuclear receptor interacting protein 3)
- GNG5 (G protein subunit gamma 5)
- CLEC10A (C-type lectin domain containing 10A)
- SIGLEC8 (sialic acid binding Ig like lectin 8)
- APEH (acylaminoacyl-peptide hydrolase)
- PTMA (prothymosin alpha)
- PATJ (PATJ crumbs cell polarity complex component)
- DVL2 (dishevelled segment polarity protein 2)
- IMPG1 (interphotoreceptor matrix proteoglycan 1)
- IGLV6-57 (immunoglobulin lambda variable 6-57)
- DCAF6 (DDB1 and CUL4 associated factor 6)
- PARM1 (prostate androgen-regulated mucin-like protein 1)
- ART3 (ADP-ribosyltransferase 3 (inactive))
- PPP6R1 (protein phosphatase 6 regulatory subunit 1)
- ADAP1 (ArfGAP with dual PH domains 1)
- CDH17 (cadherin 17)
- PDIA6 (protein disulfide isomerase family A member 6)
- SEMA3B (semaphorin 3B)
- DUSP10 (dual specificity phosphatase 10)
- HECA (HECA ribonucleoprotein granule regulator)
- MAP3K9 (mitogen-activated protein kinase kinase kinase 9)
- UTP25 (UTP25 small subunit processome component)
- EZR (ezrin)
- FGA (fibrinogen alpha chain)
- VCL (vinculin)
- CCNC (cyclin C)
- CLDND1 (claudin domain containing 1)
- IL16 (interleukin 16)

Down-regulated or lower (133):
C8orf44, DEGS1, GRN, CREBZF, DYRK1B, KRT5, ADGRB1, COPS8, EEF1D, HADHA, CHEK1, IMPDH1, AP1S2, LRFN4, BCL10, NOP16, CYB5B, RAB11FIP2, CSN1S1, AKAP17A, HLA-DRA, PIN1, INPP1, E2F2, IPO9,
CLCN7, SGCB, HK1, RAB4A, CAPN6, ZNF329, ABCC6, PSME3IP1, ACAT2, CLCN6, PGRMC1, ZNF839, LIN7A, ZNF787, ZNHIT2, GDF10, METRN, DUX1, CCL18, FRZB, ACTB, LSR, TRAPPC11, PIK3R3, SMARCA4,
EN1, AUP1, STX1A, ABCG1, AMIGO2, ITGB4, ATP2B1, GNAS, C11orf24, ADM, FFAR2, FMO2, ACTC1, NSUN6, OGG1, HEY1, ZNF783, ZP2, CHD5, DYNLL1, ABR, TPD52L2, BACE2, ATP9A, GRK6,
NALF2, EBP, MAPKAPK5, TMCO1, B4GALT7, USP7, ADRB2, ZDHHC6, DNTTIP2, ZNHIT3, ASCL1, RETREG2, B4GALT1, ZNHIT6, KHDC4, OSGIN1, EPOR, EXT2, FUBP1, CD24, SGF29, ITGB3, ZNF79, DENR, DDX27,
COASY, EBF2, GPR153, HMGCS1, ABCC8, AAK1, ADSS2, FAM131B, EWSR1, CASKIN2, CCHCR1, EXTL1, DOCK6, GGNBP2, ST3GAL6, EIF4B, KBTBD2, APMAP, HFE, NR2F6, TRPM3, CDC14B, MTCL1, PROM1, RRP12,
POLE2, ARHGAP35, HDC, ADCY9, CISD1, ATG9A, PRB1, HMGCR

Set: CPC008 A375 24H-ncgc00189555-02-10.0
